Set: PINK1 KO MOUSE GSE60413 SAMPLE 2264
Species: Mus musculus
Database: KEA3, kinase perturbations GEO library
Content: genes that change after a single kinase is perturbed (GEO study)

Genes (326):
Clip2, Clec11a, Hbb-b1, Megf11, Nxph2, Ankrd35, Mbl2, AY512938, Nav3, Kcng4, Arnt2, Rpe65, Chrdl1, Arhgef39, Dgkk, Fhip1b, Dmrta2, 4930481B07Rik, Csprs, Gpr158, Adarb1, A330076H08Rik, Cacnb1, Jcad, Phgdh,
6330419E04Rik, D5Buc30e, Ube2d2b, Scn1a, Lrp1b, Catspere2, A430081F14RIK, Zfp708, Cpa6, Gm16136, Hes5, Zfp867, Ankrd42, 4633401B06Rik, BB211804, Trpc5, Med9os, A230057D06Rik, Acta1, Ptpn4, Gm10796, Sp3os, 4930526I15Rik, 4833428M15Rik, Ednrb,
Zfp551, 3110021A11Rik, Fam149a, Marchf1, Slc18a2, Scaper, Ctxn3, Ubash3b, Mkx, Cdh15, Nptxr, Gm7592, Tom1l2, Gm6756, Spc24, Vmn2r84, 5330421C15Rik, Proca1, C77673, 3110038A09Rik, Samd12, Adra1b, Fabp7, Sv2c, Chlsn,
Drc2, Rab5b, Bambi-ps1, Dgki, Cabp7, Slc25a32, D11Ertd80e, Cda, Coil, Lgi4, Gm12371, Dlgap2, Sgcd, 8030448K23Rik, 1700091H14Rik, 4632427E13Rik, 4831440E17Rik, Pcdhb21, Alox8, Gm15085, Gm3892, Pou6f1, 1700096K18Rik, Snord116, D9Ertd256e,
AI480624, GM19729, Pnma1, Gramd1c, Igkv8-30, Unc5d, Hcn1, Nefh, Slc6a4, Slc41a1, Sbsn, 4432414F05Rik, Cbln2, Gkn3, Dnajb14, Cul5, 5330428N10Rik, Plcxd2, Dlk1, Grin2a, D1Ertd564e, Manba, Nrip3, Gm8350, A230071A22Rik,
1110046J04Rik, Gm7536, Mageb16, Vamp1, Akap6, Carlr, Wnt7b, 6330418B08Rik, Gli1, G6pdx, Dlg2, Mtss2, Pabpc1, Aqr, Zgpat, C030007I01Rik, Wnk1, Bltp2, 1700012D01Rik, Cacna1e, Mir124-2hg, 4930440C22Rik, Creg2, Ninj2, Gm7420,
LOC552882, Rdh9, Kcnk12, Pnma8a, 2900064B18Rik, Sprn, Dnajc13, Mme, Scrt1, Npas3, Zfp324, Zfp458, 2810019C22Rik, Ccl27al, F13a1, Dmkn, 2310035P21Rik, Trim44, Trim13, 2810416G20Rik, 5330423I11Rik, Ago2, 4930573O21Rik, Xrn1, Shox2,
Gm10482, Dnm3, Pramel3d, Tubb2a-ps2, Gm10501, Mmp16, 2810405F17Rik, LOC552873, Rxfp1, A730073F16RIK, Stx1b, Insyn2b, Nrxn1, Adcy8, Vat1l, Lrig2, Abcc2, 4930578M01Rik, Zfp9, C77406, Slc17a6, Cx3cr1, Alas2, Cep83os, AU018740,
C430003N24Rik, Zer1, Klhl28, Erc1, Tmem181a, Pdgfrl, Vps51, Clec4a2, Zscan4a, Slc12a5, Esco1, Slc25a18, AI462521, 2810428J06Rik, D19Ertd200e, Taf15, Dlg4, A430061O12Rik, Gabra3, C77614, Hba-a2, Dlx6, Trhr, Pink1, Tnnc1,
Ccl27b, Gm3893, Dema1, Riiad1, Hapln4, Gm11772, Efcab12, A130019P10Rik, 9330159M07Rik, D16Ertd6e, A230106O10Rik, Cartpt, AU022229, Eif4g1, D430013B06RIK, Pcnx2, 9430082L08Rik, Gtf3c1, Nfic, Zfp941, Pvalb, Tex56, Mir138-2, Tfec, Sobp,
Lcmt2, Cd99, Mrs2, Gh, GM20021, Vipr1, 4930429B21Rik, Fscn1, Frzb, Tafa1, Nln, Gprin3, Haus3, Ano8, Akr1c14, 8030447M02Rik, Zbtb12, D19Ertd409e, Gm3556, D330040H18Rik, Fut9, Ptprt, D6Ertd588e, Mllt1, Sertm1,
Prdm8, Zfp626, 4933433G08Rik, Cfap263, Zfand4, 2410022M11Rik, Mix23, Plxnd1, Rlbp1, Cbln4, Or2bd2, Hrh1, D10Ertd761e, Fam171a2, Scamp5, 6720475J19Rik, Tafa2, Lsm11, Olfml3, Tenm1, 4833410I11Rik, B830007D08Rik, Kcnab2, Arap2, Astx5,
AI414330, Rbfox2, Lancl3, D9Ertd306e, Amy2a4, 1700012B09Rik, C920008N22Rik, Sstr1, Rorb, Tpm2, 4833412E19Rik, Crim1, Pnma8b, Iqsec3, Chd4, Spata31f1b, 9430034N14Rik, E130002L11Rik, Tsen2, Dkkl1, Thrb, Gm13629, 2610306M01Rik, Gcc2, Slit2,
GM7844
